# Semagacestat

Organism: Homo sapiens
Source: Enrichr library LINCS L1000 Chem Pert Consensus Sigs
Set type: genes differentially expressed after treatment with a drug or compound
Resource: https://maayanlab.cloud/sigcom-lincs/#/Download

Up-regulated or higher (243):
A2M, ABCA8, ABCG2, ABHD6, ADA, ADAM28, ADAMTSL3, ADGRE2, AGTR1, AHNAK, AHR, AKAP13, AKAP7, ALDH9A1, ANO1, ANXA10, AR, ARHGDIB, ARL6IP1, ASPM, ATP1A1, BCHE, BRD8, BST2, C1QA,
CA2, CALHM2, CASP7, CCL19, CCNB1, CCNB2, CD14, CD36, CD44, CD53, CD81, CD99, CDC25A, CDC42EP4, CENPF, CFHR2, CGA, CHD4, CHD9, CHL1, CITED1, CLEC11A, CLPX, COL4A5, COL4A6,
COPS7A, CPA3, CPS1, CPT1A, CSAD, CSF1R, CTSC, CTSH, CX3CR1, CXCL12, CXCL13, CXCL14, CYP1A2, DCLK1, DEGS1, DHFR, DLG5, DMXL2, DNAJC12, DPYD, DSP, DTL, DTX4, EEF1A2, ESR1,
ESYT1, EXPH5, FCGBP, FGL2, FIS1, FKBP10, FKBP4, FLT3, FOXM1, FTO, FYB1, GAL, GAS1, GAS2L1, GINS1, GINS2, GNA15, GPER1, GPM6B, HEATR1, HEY1, HEY2, HMG20B, HNRNPA1, HOXB6,
HOXB7, HOXC6, HSD11B1, HSPA1A, HSPA6, IARS2, IGSF3, IKZF1, IMPA2, IRS2, ITGB1BP1, ITM2A, ITM2C, ITPRID2, KBTBD11, KDM5D, KIF20A, LAMA4, LAPTM5, LIMA1, LMNB1, LONP2, LPXN, LY6E, LYZ,
MAP2K6, MAP3K5, MAP7, MATN2, MBOAT7, MCM2, MCM4, MCM5, MCM6, METRN, MLPH, MNDA, MPO, MRPL24, MSX1, MTHFD1, NBPF10, NEK7, NES, NID1, NKX2-2, NLGN4X, NOTCH2NLA, NPY1R, NR2F2,
NTRK2, NUCKS1, NUSAP1, NVL, OLFM1, OPHN1, OPN3, OXTR, PBK, PBX1, PCLAF, PCNA, PDZK1, PIK3C2B, PLAGL1, PLCB4, PLEK, PLK1, PLP1, PLSCR4, PLXNC1, PMP2, PPARG, PRC1, PRKDC,
PUF60, PWWP3A, PXMP2, RAB13, RAB40B, RACGAP1, RAD23B, RAD51AP1, REEP1, RET, RETREG1, RGS2, RPS4Y1, RRM2, RUFY3, RUNDC3B, S100B, SCAF4, SCD5, SCGB1D2, SCGB2A1, SCGB2A2, SELENOP, SELL, SEMA6A,
SERPING1, SFTPB, SGPL1, SIRT3, SLC1A1, SLC27A2, SLC27A5, SNX1, SNX10, SORL1, SOX11, SSBP2, STIMATE, STK10, SYBU, TCAF1, TCF7L2, TCN1, TCTN2, TENM1, TENT5A, TFAP2C, TFF1, TGFBI, TIMP1,
TLR4, TMEM176A, TMEM176B, TNFRSF1A, TOP2A, TRAPPC3, TRMT5, TSC22D1, TYMS, TYROBP, UGT2B15, UNG, VAMP1, WASHC4, WDR6, ZBTB20, ZFP36L1, ZWINT

Down-regulated or lower (244):
SPINK1, MARCKS, TXNDC9, ACSL4, TNIP1, TCEAL9, ELK3, ELF3, ALDH3B2, VTCN1, PROM1, EDN1, GNG11, LRRC8D, GPX2, RNF6, PTX3, PI3, AREG, LOX, CCL20, YME1L1, TUFT1, OSBPL10, ASNS,
BEX4, AKR1C3, GRK2, CEBPG, MSMO1, ALOX5, OSTM1, CHAC1, OSMR, DKK1, ICAM2, FAM171A1, CADM1, ID1, PPP1R3C, IDE, PAPSS1, CXCL1, TGM2, ALDH1A1, TFPI2, TMC5, BAMBI, ZEB1, GALNT12,
ASS1, SULF1, IFNG, SLC7A11, TBC1D1, KYNU, MDK, CASP3, FABP7, HDAC9, MRPS16, CCNC, ELOVL5, NR4A2, SH3TC1, TM4SF1, DMBT1, BIRC3, G6PD, OLFM4, FAM117A, JMJD6, AOC1, GMPR, LYN,
SNAP25, CXADR, CD46, CNN3, ARPP19, ACKR3, ARL8B, NAMPT, FGFR4, ROBO1, SOD2, IL13RA2, RFK, HACD1, NSDHL, G0S2, FABP6, CYP1B1, SERPINB2, ACSL3, VWF, CES1, FGG, ESM1, BIK,
ODC1, GALNT1, IL1RN, STC2, COL11A1, ELN, SLC6A14, INPP4B, THBS1, F2R, AKR1B1, PTGS2, G3BP2, PRKAR2B, FGFR3, SMAD7, WNT5B, CRYM, MMP7, CD38, SEC63, MICB, ADAM9, STK38L, MAPKAPK5,
KLHL21, IFIT3, SLC39A4, STC1, HTRA1, HSD17B12, NEU1, CXCL8, CSGALNACT1, AK4, KLF2, IFRD1, TGFA, TUBB2A, WTAP, FLG, TMEM243, IPO13, CIAO3, PFN2, DNAJC6, CHMP6, CCN2, MMP12, SLC10A3,
KRT23, TMEM106B, MMP11, TMBIM1, NMU, ACTA2, ABCC1, SLC7A1, ABLIM1, NPC1, RRS1, SERPINI1, CHD7, SDC4, ITGAV, TRIB2, RAB11FIP1, DPEP1, DDAH1, IDH2, IFI44, PLBD1, JUNB, GALC, ACTB,
COL9A2, NT5E, SLC38A1, ACTG2, GLS, CCNA1, RBP4, LRRC8B, MYO6, BGN, COMP, MICAL2, CDC42EP3, HBD, IDI1, TPD52, SCD, CASP10, UCHL1, SPP1, LCN2, YPEL5, STK39, NUPR1, MMP10,
RELB, ITPR3, CDKN1A, ISG20, CNN1, AFP, LSS, STK26, DGKZ, KRT19, PLAU, CYCS, GJA1, PSAT1, CEACAM6, GPX3, WFDC2, TUBA4A, MXRA7, ENC1, TNFAIP2, DEFB1, E2F2, LBH, EPCAM,
CYP51A1, SFRP4, ID3, INA, PDZK1IP1, REG1A, SQLE, GNG4, GDF15, BCAT1, PIR, LAMP3, RRAGD, CD9, SNCA, EOGT, SC5D, ANXA4, CHP1
